CPC005 PC3 6H-hydroquinine hydrobromide hydrate-10.0
Homo sapiens, Enrichr library LINCS L1000 Chem Pert

Set type: genes differentially expressed after treatment with a drug or compound
Resource: https://clue.io/

Up-regulated or higher (16):
- H3C11 (H3 clustered histone 11)
- HNF4A (hepatocyte nuclear factor 4 alpha)
- DDB1 (damage specific DNA binding protein 1)
- PTK2B (protein tyrosine kinase 2 beta)
- SGCB (sarcoglycan beta)
- ADRB3 (adrenoceptor beta 3)
- ISL1 (ISL LIM homeobox 1)
- DKC1 (dyskerin pseudouridine synthase 1)
- ILK (integrin linked kinase)
- AGRN (agrin)
- SOS2 (SOS Ras/Rho guanine nucleotide exchange factor 2)
- DUSP7 (dual specificity phosphatase 7)
- NUDT7 (nudix hydrolase 7)
- NR4A3 (nuclear receptor subfamily 4 group A member 3)
- BTN2A2 (butyrophilin subfamily 2 member A2)
- DAG1 (dystroglycan 1)

Down-regulated or lower (33):
ZXDB, ZWILCH, OLFML2B, CCHCR1, ZWINT, BRD3OS, IL16, IGFBP1, AFM, ARHGEF6, ARID4B, CDC14B, MSX1, CTSZ, TM4SF1, NPEPL1, GAPDH, GGCX, MARS1, WASHC3, TOR1AIP1, RPA1, RREB1, GUCY1B2, DLEC1,
ENPP1, ATN1, NPY, ETAA1, REEP4, CTSS, ZXDC, GABBR2
